Organism: Homo sapiens
Source: Enrichr library L1000 Kinase and GPCR Perturbations
Set type: genes differentially expressed after knockdown, knockout, mutation or overexpression of the named gene
Resource: https://clue.io/

Up-regulated or higher (300):
AANAT, AARS1, ABL1, ADCY9, ADGRG3, AGBL3, AHCYL2, AICDA, ALDH1B1, ALDOB, ALOX12P2, ALPK1, ANXA3, ARHGAP22, ARHGAP44, ARHGEF12, ARHGEF15, ASMTL-AS1, ATXN3, ATXN7, B3GALT1, BARX1, BCKDK, BLCAP, BMP10,
BPI, BTBD8, C1QL1, CACNA1G, CASP10, CBX8, CD93, CDHR5, CDIP1, CDK3, CDR1, CDX2, CEACAM3, CEP41, CFAP46, CHTOP, CINP, CNTN1, COL6A1, COL8A2, COQ8B, CORO1A, COX6A2, CRHR2, CRYBG2,
CRYGB, CTDSPL, CXCL2, CYP2U1, CYREN, CYRIB, DDR1-DT, DDX23, DDX27, DEPTOR, DMPK, DNAI4, DOP1B, DRD1, DRD5, DYNC1I2, E2F4, ECH1, EDA, EEA1, EFNA5, EIF3A, ELL, ELOA2, ELSPBP1,
EPM2A, ETV2, EXOC6B, EYA3, FAM162A, FAM204A, FAM224A, FBP2, FBXW4P1, FMNL1, FOXC2, FPR3, FRMPD4, GABARAPL3, GAGE1, GARNL3, GAST, GBX1, GDAP2, GFRA4, GH1, GNAT3, GPATCH8, GPR12, GPR21,
GRM2, GRM3, GSDMB, GTPBP1, GUCY1A2, H2BC14, H2BC7, H3C8, H4C7, HCG9, HDAC7, HLCS, HOXA4, HOXD11, HRH3, HRH4, HS1BP3, HSPB3, HTR4, IFNW1, IL22RA1, INHBE, IQSEC2, IST1, ITPKC,
KBTBD2, KCNA1, KCNMB3, KDSR, KIR2DS3, KLK13, KRT12, KRTAP2-4, KSR1, LDB3, LHPP, LHX3, LIN37, LMOD1, LOC100128640, LOC79015, LRIG2, LRP2BP, LRRC2, LUZP1, MACF1, MAD1L1, MAGEB3, MAGEC3, MAP2K7,
MAP3K14, MAPK7, MAPK9, MBTD1, MC2R, MCF2, MEOX2, MGA, MGAT1, MGC13053, MICAL2, MID2, MKRN3, MLH3, MLST8, MMP27, MORC3, MTMR10, MTNR1A, MUC2, MYBPC2, MYH1, MYO7B, NCOR2, NCSTN,
NEK11, NEU3, NFATC3, NHLH2, NIPBL, NKX2-5, NOL7, NSD3, NUBP2, NUDT7, NYX, OBSCN, ODR4, OMG, OR10H2, OR11A1, OR1G1, OR2F2, OR3A1, OR3A3, OR7A10, OTOF, P2RX6, P2RY4, PAX4,
PCDH11Y, PCDHA6, PDE4C, PDE6A, PITPNM1, PLA2R1, PMM1, PNP, POFUT2, PPIL6, PPP2R5E, PPRC1, PRDM1, PRKCE, PRKG1, PRSS50, PSG2, PTGIR, PURG, PXDN, PYGM, RACK1, RAPGEF4, RARS2, RFX3,
RIPK4, RNF40, S100PBP, SAMD4B, SCIN, SCN8A, SHC1, SHFL, SIGLEC8, SIX2, SKIL, SLC12A5, SLC1A7, SLC24A2, SLC2A4, SLC4A10, SLC4A5, SLC9A3, SMG7-AS1, SMIM2, SNX13, SOCS2, SOCS3, SPAM1, SPINT3,
SPRING1, SSBP2, SSX7, SZT2, TAF1B, TAF6, TARS1, TDRKH, TESPA1, TEX12, THOC1, THPO, TIMP2, TLL2, TM4SF5, TMBIM1, TMEM161A, TMEM41B, TNNT3, TOX4, TP53I11, TRABD, TRAPPC6A, TRAPPC9, TRPC3,
TRPC5, TRPM1, TRPV5, TSC1, TUBB7P, TXNIP, UNC5B, VAC14, VIL1, VPS13B, WSCD2, YBX3, ZFP36, ZMAT5, ZNF132, ZNF157, ZNF274, ZNF287, ZNF440, ZNF493, ZNF613, ZNF639, ZNF668, ZNF79, ZNF816

Down-regulated or lower (300):
ASCL1, NDC80, GART, SERP1, GABRA6, BAD, CRYGC, RAD17, TCP11, SGPP1, PPP1R2C, SCNN1G, LPAL2, RPL13A, KMT5B, EXOC1, LSG1, NDRG4, GRM1, LTC4S, RABIF, SSR1, SH3BP5, ZNF510, SMARCA2,
NUS1P3, AACS, IGFBP7, ZZZ3, NHERF4, RBMXL2, ANGPTL7, CEBPA, JAM3, SAE1, SRSF2, PHKA1, SPP1, MCM3, NUMA1, CYP26B1, CTNNA2, BUB1, THRA, GSTT2, CEP76, STAP2, NUDT15, IDE, CRYGD,
CDK5R2, PSIP1, KBTBD4, KDM4C, DHX29, SMC1A, RFXAP, KCNJ14, C16orf95, PHF7, CAMK2G, C1orf21, ATP6V0C, CD47, SPATA2L, IRGC, NDUFA2, ASCC3, RBBP5, PTPRS, SYT2, RFC5, LYRM1, GAA, TAF6L,
IGSF3, NEUROD6, MATR3, JADE1, RRS1, MAN1A2, DMTN, GLG1, FANCI, KRT84, SCAND2P, SLC7A6, ANKS1B, SRP9, BCKDHB, IGKV1D-8, HNRNPA0, COL8A1, NAV3, PIP5K1A, NUDCD3, BECN1, PINK1, DGCR2, EXOSC2,
TUBGCP2, ATG3, NKX6-1, HOXB13, PTPN11, RBBP9, PARP1, HEYL, KIF5A, PHTF1, IARS2, KCNV1, CHEK2, GTF2F2, KIF15, ACP6, PAN2, NUP88, CDH20, ASTN1, ODAM, APPL1, DECR2, CCDC86, OTOR,
PER2, AKR7A2, NAV2, FNDC11, KIF25, GLB1L, PCNA, SLC39A9, TLK2, ENOPH1, STAM2, CANT1, ACVR2A, MTCL2, BFSP2, PITPNB, WNT4, PTPRJ, NTN3, ZNF280B, MCTP2, PISD, INCENP, MPL, UBQLN3,
GMCL1, TJP1, LLGL1, PAK4, LBX1, REEP2, ENTPD2, CCDC134, APIP, WNT8B, KIR3DX1, PGK2, HS3ST1, CDX4, KCNC4, SNRNP27, ERLIN2, FOXD2, SCN9A, TP53TG5, ZNF318, ADAMTS8, UCN, MEGF9, SERINC3,
SAYSD1, CABP1, CDC123, HAUS5, DLGAP5, KCNA4, MAPKAPK5, HEXA, TLK1, RPP38, MIEF1, TSFM, PPIH, STC1, HTR7P1, PVR, PGBD5, ORC5, PPP2R5D, IFT57, CDK4, PNMA2, SLC13A2, WDR77, CHAC1,
LOC157562, PPM1G, MTHFR, TIMELESS, KRTAP4-7, FGF17, ACAA1, DMAC2L, NCKAP1, ROPN1B, DCAKD, PAK1, THAP11, DNTTIP2, TACSTD2, EPHA5, MYL7, CFAP70, TMEM9B, FBXO41, SLC19A1, ATF7, EMC1, PRRG2, HMGXB3,
AKAP6, PPY2P, RPL23AP53, CLTB, PTTG1, RNF126P1, REV1, GSG1, TBC1D8, GRIN2D, RGS9, POM121, DDX43, PIGC, LIAS, BRCA1, MTMR14, ARF6, PRC1, SAMD14, IFNA6, HADH, DICER1, THAP10, EDIL3,
FOXRED2, CTC1, GABRA3, CYP2C9, HSP90AA1, NCAPG2, AOC2, TOR1AIP1, ILK, MMS19, TCL6, COL18A1, LOC220077, HSPA4L, KRT3, CD320, KIF20B, TCEAL1, OPA3, CADM4, PIN1, CDT1, EIF2B1, ITSN2, LMO4,
SLC17A2, ARRB1, STUB1, RPP30, GP6, KANK3, TBC1D19, MYOD1, SMAD6, ACRV1, IZUMO4, KRT10, ACSBG1, LAMTOR2, MAMLD1, GLT8D1, ZHX3, HLA-DMA, LIG4, DZIP3, RNF7, EMID1, ATG4B, NCOA4, SDHB

Set: GPR112 knockdown 96h PC3
